Gene set: CRCGN011_HEPG2_24H:A14
Species: Homo sapiens
Database: Harmonizome dataset Carcinogenome Chemical Perturbation Carcinogenicity Signatures
Description: m-phenylenediamine.2hcl 20.0 um perturbation at 24 h in HEPG2 (Carcinogenome)
Set type: small molecule perturbation
Association: gene-small molecule perturbation associations by differential expression of gene following small molecule perturbation
Measurement: gene expression by L1000 assay

Increased expression (22):
PRR15L, STIMATE, ABCC5, MINDY1, CARMIL1, CIAO3, CCL2, PEX11A, ARPP19, PMM2, CEBPZ, EDEM1, CHN1, ADAT1, SNX7, CLPX, COL11A1, NFATC2IP, ZNF512B, ADH5, POLR3E, MXRA5

Decreased expression (32):
- CDC20 (cell division cycle 20)
- PCCB (propionyl-CoA carboxylase subunit beta)
- TIMM9 (translocase of inner mitochondrial membrane 9)
- NT5DC2 (5'-nucleotidase domain containing 2)
- VAT1 (vesicle amine transport 1)
- TARBP1 (tRNA guanosine 2 -O-methyltransferase TARBP1)
- TLE1 (TLE family member 1, transcriptional corepressor)
- HMG20B (high mobility group 20B)
- YME1L1 (YME1 like 1 ATPase)
- ITFG1 (integrin alpha FG-GAP repeat containing 1)
- PCNA (proliferating cell nuclear antigen)
- EXT1 (exostosin glycosyltransferase 1)
- AZGP1 (alpha-2-glycoprotein 1, zinc-binding)
- HLA-DMA (major histocompatibility complex, class II, DM alpha)
- CD58 (CD58 molecule)
- NGRN (neugrin, neurite outgrowth associated)
- GAN (gigaxonin)
- HNRNPCL1 (heterogeneous nuclear ribonucleoprotein C like 1)
- ITGB1BP1 (integrin subunit beta 1 binding protein 1)
- DAZAP1 (DAZ associated protein 1)
- CUTA (cutA divalent cation tolerance homolog)
- SEC22A (SEC22 homolog A, vesicle trafficking protein)
- SPTBN4 (spectrin beta, non-erythrocytic 4)
- GABRG3 (gamma-aminobutyric acid type A receptor subunit gamma3)
- EREG (epiregulin)
- WNT10B (Wnt family member 10B)
- FCER2 (Fc epsilon receptor II)
- AFF4 (ALF transcription elongation factor 4)
- TXNIP (thioredoxin interacting protein)
- RFPL2 (ret finger protein like 2)
- CNGB3 (cyclic nucleotide gated channel subunit beta 3)
- STARD5 (StAR related lipid transfer domain containing 5)
